# MLF2

Organism: Homo sapiens
Source: Harmonizome dataset CM4AI KOLF21J CRISPRi Gene Perturbation Atlas
Set type: gene perturbation
Association: gene-gene perturbation associations by differential expression of gene A following perturbation of gene B
Measurement: gene expression by RNA-seq

myeloid leukemia factor 2.  (NCBI Entrez Gene Database, 8079)

Increased expression (227):
RAET1E, NDST4, HES7, UNC13C, PNMA5, RIMBP2, CYP4A11, LRRC52, PAX9, SIGLEC7, TXNDC2, OR51A7, CELF3, P2RY6, TMPRSS11A, SLFN11, ENPP7, NYAP2, MYO7B, NR1H4, ROBO4, HEATR9, PML, FNDC7, SCNN1G,
MPP4, SPAG6, KRTAP5-7, DDX53, METTL21C, TPH1, HOXB3, RHOJ, ANXA2R, RNF133, TMCO5A, CRYGN, MUSK, GYPB, MYOM2, TNIP3, NCKAP1L, TDRD9, ARRDC5, RPS6KA4, NPIPA3, IRX1, LOC114841035, CMA1, SOHLH1,
CD300LF, IQUB, C20orf202, ABCC11, IFIT1B, UGT1A10, ADRB3, ERVW-1, GNGT2, SELP, THSD8, LITAFD, DPEP2NB, REELD1, GLYATL1B, DNAAF6, SPDYE9, CCDC187, ANGPTL8, GC, RAB36, OR52E4, AWAT1, CACNA1S, OR51B2,
OLAH, OR1R1, PCDHB11, TLE4, PCDHA7, CPNE6, AWAT2, TBX3, FAM186A, REP15, ZNF705D, MS4A5, TUBA4B, LRRN4CL, MOV10L1, OOSP1, CDKN2A, NPFF, TAS2R39, PTGIR, DRD5, IL40, GLYATL3, DHH, HRCT1,
SST, KLK5, CHRNA6, HLA-DQA1, ZP2, RASA1, ERMN, ONECUT3, LY96, LHX2, KRT222, NIM1K, ANKRD60, NOX1, CDHR5, S100A14, MAP3K19, WFDC1, GOLGA6A, IL20RA, TPSB2, CSTA, EDN3, TRIM55, RSPH10B,
RGS11, ENTPD8, PDCD1, PASD1, OR14K1, C22orf31, CCDC166, LRRC24, CCNO, FRMPD1, LY6G6C, TGM3, IGF2R, ADAM29, CEACAM21, MS4A12, ITGAD, MSLN, LAMP3, CHAD, CMPK2, GPR142, SERPINB2, ERVV-1, CALML6,
MEIS1, PRSS54, CPN2, LMX1A, NPAS4, POU3F2, FMO1, CLVS2, CNP, MRPS16, KIF1C-AS1, ACAN, EML3, DNAJB14, RBBP8, MAP3K3, RP1L1, BTRC, MRPL42, TENT5C, SNX29, NAV1, SOX9, TMPPE, SENP2,
OCRL, PALB2, KCTD20, MYO7A, EBPL, C8orf48, ARMH1, RAD21, ZNF814, C10orf90, UBA6, LTBP3, HDAC1, SPMIP3, TBC1D26, PDCD10, NUDT7, MYH3, CCDC51, FBP2, SDR42E2, MCCC1, TPCN2, EPHA5, STK16,
S1PR1, RHCE, IL12RB2, ARCN1, STARD9, COL6A2, BAD, SFMBT2, FAM110C, CAMKMT, KLHDC9, ANKRD39, LMNB1, CHD9, ADAMTS4, DESI1, NOL10, PHB2, DUSP23, RYR1, CCDC137, SLBP, ALG2, NOX4, ZMYM5,
OTUB1, SLIT2

Decreased expression (125):
- CATSPERT (catsper channel auxiliary subunit tau)
- SLC6A1 (solute carrier family 6 member 1)
- SLC26A1 (solute carrier family 26 member 1)
- CLEC19A (C-type lectin domain containing 19A)
- YWHAZ (tyrosine 3-monooxygenase/tryptophan 5-monooxygenase activation protein zeta)
- LCN15 (lipocalin 15)
- MX2 (MX dynamin like GTPase 2)
- LGR6 (leucine rich repeat containing G protein-coupled receptor 6)
- BRICD5 (BRICHOS domain containing 5)
- MPL (MPL proto-oncogene, thrombopoietin receptor)
- MLF2 (myeloid leukemia factor 2)
- DKK2 (dickkopf Wnt signaling pathway inhibitor 2)
- CX3CL1 (C-X3-C motif chemokine ligand 1)
- ADAM20 (ADAM metallopeptidase domain 20)
- SLC34A2 (solute carrier family 34 member 2)
- PRAP1 (proline rich acidic protein 1)
- ZNF740 (zinc finger protein 740)
- PTMA (prothymosin alpha)
- ZNF99 (zinc finger protein 99)
- GREP1 (glycine rich extracellular protein 1)
- H4C3 (H4 clustered histone 3)
- ACP3 (acid phosphatase 3)
- UBN2 (ubinuclein 2)
- TBC1D3L (TBC1 domain family member 3L)
- SPDYC (speedy/RINGO cell cycle regulator family member C)
- BBS12 (Bardet-Biedl syndrome 12)
- SIM2 (SIM bHLH transcription factor 2)
- CATSPER3 (cation channel sperm associated 3)
- ZBTB16 (zinc finger and BTB domain containing 16)
- CCDC17 (coiled-coil domain containing 17)
- TLE6 (TLE family member 6, subcortical maternal complex member)
- CPED1 (cadherin like and PC-esterase domain containing 1)
- NKX3-1 (NK3 homeobox 1)
- PLCXD3 (phosphatidylinositol specific phospholipase C X domain containing 3)
- ABHD1 (abhydrolase domain containing 1)
- CSPG4 (chondroitin sulfate proteoglycan 4)
- MPZL2 (myelin protein zero like 2)
- GABRR2 (gamma-aminobutyric acid type A receptor subunit rho2)
- GABRR1 (gamma-aminobutyric acid type A receptor subunit rho1)
- PLA2G2C (phospholipase A2 group IIC)
- GLB1L3 (galactosidase beta 1 like 3)
- EPHA10 (EPH receptor A10)
- LMNTD2 (lamin tail domain containing 2)
- ARMC9 (armadillo repeat containing 9)
- EPOR (erythropoietin receptor)
- NTMT2 (N-terminal Xaa-Pro-Lys N-methyltransferase 2)
- EIF2B4 (eukaryotic translation initiation factor 2B subunit delta)
- PUS7 (pseudouridine synthase 7)
- RPA3 (replication protein A3)
- DCTD (dCMP deaminase)
- WRAP53 (WD repeat containing antisense to TP53)
- NUDT9 (nudix hydrolase 9)
- PCDHGB7 (protocadherin gamma subfamily B, 7)
- CHL1 (cell adhesion molecule L1 like)
- PIRT (phosphoinositide interacting regulator of transient receptor potential channels)
- TM4SF19 (transmembrane 4 L six family member 19)
- CITED1 (Cbp/p300 interacting transactivator with ED-rich tail 1)
- H2BC8 (H2B clustered histone 8)
- PRODH (proline dehydrogenase 1)
- NPM3 (nucleophosmin/nucleoplasmin 3)
- GRIK4 (glutamate ionotropic receptor kainate type subunit 4)
- LEMD2 (LEM domain nuclear envelope protein 2)
- CAV1 (caveolin 1)
- PRKD3 (protein kinase D3)
- PSD3 (pleckstrin and Sec7 domain containing 3)
- TXNL4A (thioredoxin like 4A)
- ZCCHC3 (zinc finger CCHC-type containing 3)
- COX16 (cytochrome c oxidase assembly factor COX16)
- TUBGCP4 (tubulin gamma complex component 4)
- ZUP1 (zinc finger containing ubiquitin peptidase 1)
- SELENOS (selenoprotein S)
- FBXO2 (F-box protein 2)
- ZMIZ1 (zinc finger MIZ-type containing 1)
- FRG1 (FSHD region gene 1)
- BARX1 (BARX homeobox 1)
- TNFAIP6 (TNF alpha induced protein 6)
- CYP4Z1 (cytochrome P450 family 4 subfamily Z member 1)
- DHRS12 (dehydrogenase/reductase 12)
- VMAC (vimentin type intermediate filament associated coiled-coil protein)
- ZZEF1 (zinc finger ZZ-type and EF-hand domain containing 1)
- ATP9B (ATPase phospholipid transporting 9B)
- MRPL20 (mitochondrial ribosomal protein L20)
- PKD2L2 (polycystin 2 like 2, transient receptor potential cation channel)
- ZNF710 (zinc finger protein 710)
- PLEKHN1 (pleckstrin homology domain containing N1)
- KLF7 (KLF transcription factor 7)
- DMC1 (DNA meiotic recombinase 1)
- PCNX1 (pecanex 1)
- JAM2 (junctional adhesion molecule 2)
- MT1X (metallothionein 1X)
- CHURC1 (churchill domain containing 1)
- GYPC (glycophorin C (Gerbich blood group))
- DRAM2 (DNA damage regulated autophagy modulator 2)
- OMD (osteomodulin)
- ACBD3 (acyl-CoA binding domain containing 3)
- B9D2 (B9 domain containing 2)
- CCDC9 (coiled-coil domain containing 9)
- FGF23 (fibroblast growth factor 23)
- CALY (calcyon neuron specific vesicular protein)
- NRN1L (neuritin 1 like)
- FAS (Fas cell surface death receptor)
- SEMA4D (semaphorin 4D)
- PPP1R3B (protein phosphatase 1 regulatory subunit 3B)
- LPP (LIM domain containing preferred translocation partner in lipoma)
- ZNF391 (zinc finger protein 391)
- TTC32 (tetratricopeptide repeat domain 32)
- P3H1 (prolyl 3-hydroxylase 1)
- SNX9 (sorting nexin 9)
- SELENON (selenoprotein N)
- PTH2R (parathyroid hormone 2 receptor)
- MYOZ1 (myozenin 1)
- ZNF764 (zinc finger protein 764)
- AP4B1 (adaptor related protein complex 4 subunit beta 1)
- NPM2 (nucleophosmin/nucleoplasmin 2)
- SPP1 (secreted phosphoprotein 1)
- SH3BP4 (SH3 domain binding protein 4)
- CREM (cAMP responsive element modulator)
- ZNF674 (zinc finger protein 674)
- CNOT3 (CCR4-NOT transcription complex subunit 3)
- TMA7 (translation machinery associated 7 homolog)
- LYPD5 (LY6/PLAUR domain containing 5)
- MRS2 (magnesium transporter MRS2)
- NMT1 (N-myristoyltransferase 1)
- SMIM18 (small integral membrane protein 18)
- INSC (INSC spindle orientation adaptor protein)
